GSE166920 6 V 8 ADALIMUMAB HUMAN
Homo sapiens, Enrichr library RummaGEO DrugPerturbations 2025

Study: GSE166920
Set type: genes differentially expressed after treatment with a drug or compound
Resource: https://rummageo.com/

Up-regulated or higher (1090):
PPTC7, SERPINB9, AFTPH, NCAM2, IRF1, ADAMTS14, CPEB2, IL7, ST3GAL4, UBE2D3, BTN2A1, ARHGEF2, AZIN1, ADPRS, IFIT1, PSMA6, STX11, TRIM22, CD300E, UBE2A, SRSF4, TUBA1A, NLK, ADPRH, IFI35,
NPPC, CLIC1, IL4I1, KITLG, ATP2A2, PAIP1, ZC3H12C, SELENOO, PNPT1, DDX59, PTPN1, EEF1AKMT3, TMX1, PLEKHA4, SSB, CYP27B1, NTN1, RNASEH2A, KCNE1, GORASP1, OASL, EHD4, AMBRA1, SCYL3, PHACTR4,
ETV3, RMC1, H2BC21, ANKRD1, PTGES, HLA-F, HLA-E, SLC35A4, AZIN2, RAB5IF, SOX5, STK17A, APOO, CSNK1G1, PCGF5, HERC5, ARID5A, CLIP1, RCAN2, ELOVL7, TMEM151B, TICAM1, JADE2, USP11, ZNF207,
DDX60, NRIP1, ZC3H12A, CD69, PSMB8, CMTR1, SPTLC2, HELZ2, MANBAL, TRAFD1, CCL4L2, PGAP1, ARHGAP23, USP25, APOL2, PAX3, ACSL1, HOOK2, KPNB1, ZDHHC9, FRMD7, FKBP5, IL10RA, IFITM1, IGF2BP3,
PDCD1LG2, TRANK1, SMCO2, CBX4, CCM2, CSF2RB, RELA, MAP3K13, FAM8A1, ZNRF2, TNIP3, SHFL, SLC30A1, TLR3, ADD1, NKX3-1, NCOA3, GFPT2, NUP153, CFAP161, GPD2, N4BP1, SHOC2, CNOT4, EZH2,
GPR132, LRP10, EDEM1, NCF1, IKBKE, IGSF8, ZFHX2, ARK2N, PRRG4, ANKFY1, UBE2J1, LY6E, BCL2L13, NR4A3, FYTTD1, TMEM63B, TLE1, DSE, CREB3L4, PNRC1, PLAA, ELMO2, FNIP2, SAMD9L, UNC13D,
C1orf122, FGD2, BIRC3, ADM, FOXF1, FERMT2, CHMP4B, GTF2E2, TPM3, PLAGL1, CHRNB1, RIPK1, OPTN, TBK1, IFI27, BLZF1, S100A11, SLC31A2, TRIM69, LCP2, ANKRD33B, SERPINB4, MAGED2, SAMD4A, UBC,
UBP1, IL27, SLC38A5, LRRC38, GRIPAP1, SLC1A3, VEGFC, RASSF8, NCOA7, PRPF3, DOCK8, OSCAR, MNDA, SELENOS, SERPINB7, BMPR2, PHACTR2, KANSL3, RAB43, PLAGL2, CLIC4, HAX1, CCL5, GCH1, ATOSB,
SLC25A25, MVP, SELENOW, ARL8B, IFI16, ZNF107, NECTIN2, SLC39A1, TDRD7, AQP9, TNFSF13B, PLEKHG2, SLAMF1, HLA-DOB, TNFAIP6, GUCD1, SAP30BP, UBQLN2, CD274, MSANTD3, UBA7, YRDC, PDPN, GMPR, CSRNP2,
TUBA1C, GRAMD1A, MYO1G, MAP3K7CL, DLGAP4, CD86, FPGS, CD68, SCG3, CCNK, NUP62, TNFAIP2, SH2B2, TLK2, MICALL1, B2M, SASH1, CDPF1, PSMA4, IFIH1, CCDC97, TMPRSS13, NKAIN1, BCL11B, CXCL9,
WTAP, RAB4B, PIK3AP1, BATF2, TGM1, TTC21A, GBP1, SAA2, FOSL1, ICAM1, DESI2, UBA1, CCRL2, POLK, TNIP2, CMC2, NRSN2, SLC41A2, DDX60L, IRF5, CHI3L2, EHBP1, CELF1, CDK17, NCOA2,
FLOT2, TRIM25, MX1, TP53INP2, SGCB, FBXW12, HEG1, DNAJB6, IL7R, AK8, LMBR1L, NUP205, TRAF1, LDLR, ZBTB42, CCL3, SSTR2, CD59, TSC22D2, MAPK7, MESD, ADAMTS2, WASL, IFI6, ARTN,
ASPHD2, LONRF1, S100A9, BPGM, NT5C2, C21orf91, CDC73, RHOG, LAP3, NEDD1, PRAME, ACOT9, SECTM1, DTX2, HPS6, B3GALT4, RNF149, TRIM14, ZCCHC2, BTG1, APOBEC3F, ITGA1, TXN2, UBE2S, BIRC2,
CHST2, TMEM150B, CLEC4D, PCNX3, ENTREP3, ARL6IP6, RUBCN, DHX58, TINF2, ACTN4, OAS2, LHFPL6, EXOSC9, PTPRJ, PI4KB, ILRUN, EIF2AK2, SLC25A28, RNF19A, SP140, RAP2C, TRADD, PRKD2, SOCS3, TOR1A,
RIPK2, CC2D1B, SRC, KIAA0040, NFKBIE, SPATS2L, CIMAP1B, DENND1B, MDK, BATF3, CRYBG1, UBR1, GAK, SOAT1, H3-3B, TNIP1, RUSC1, LYSMD2, ACVRL1, SQOR, ERP44, PARP11, ADAM17, CYTH1, MLLT6,
EBI3, TMEM62, YME1L1, SLC2A12, MED15, PALM2AKAP2, NAMPT, KDM6A, HES4, ASCL2, AGPAT3, CCR5, POLDIP3, PTGER2, SAMSN1, CPEB3, TMUB1, UBE2L6, RICTOR, DAPP1, KAT2B, HERPUD2, ANTXR2, C1RL, STAU1,
GK, PIP4K2C, NCDN, HACD4, PSMA2, CGAS, TMEM255A, LYN, SPPL2A, USB1, VCAN, RNF11, KIR2DL4, GPR42, CD82, RAD9A, C1GALT1, THEMIS2, GNG5, UBE2Q1, CASZ1, ADPGK, PARP9, POGZ, NT5C3A,
MMP12, MTHFD2, ATP10A, PARP15, PI4K2B, KEAP1, MX2, IGFBP3, SLC2A6, ATXN7, LIG4, TRIM5, UNK, TAB3, KYNU, CEMIP2, HSPA1B, DTX3L, RNF31, UBXN2A, DPEP2, GTPBP2, GPC5, HLX, H2AC19,
TUBB4A, PHGDH, CCL17, PTGIR, FFAR2, GREM1, SLC38A1, GUCY1B1, VRK2, TOR1B, NEMP1, CYB5R3, STK24, ISG20, SERPINI1, SELENOI, SBNO2, SCO2, ALDH1A2, NFKBID, PRDM1, STING1, HDAC6, RAB12, RBM43,
RND3, RAB11A, RAMP1, CTSS, PSMA3, TESK1, STX17, DYSF, RHBDL3, SBSN, CD47, FOSL2, NUDT19, NXPH3, NFE2L1, TLE4, RAP1B, PSMB9, RAB8B, RNF34, C4orf36, PATL1, GBP4, ULBP2, SMCR8,
RRBP1, HIRA, DRAM1, CD40, SZRD1, FAM241A, RHOC, HLA-B, MAPK11, SEC24A, JUND, ELOVL3, TFPI2, TNK2, CDC42EP2, NDEL1, PTGER3, SYTL4, HCAR3, TAB2, CDKN2B, FCAMR, IL20RB, IL2RA, FSTL1,
XIAP, C4A, PRRX1, FMR1, OAS3, MED25, TAGAP, TUBD1, NRBP1, TRIM31, BCL2A1, RUMY1, NINJ1, INSL3, HAPLN3, PLEKHG3, AP5B1, PIWIL4, ATF3, YEATS2, MT1X, NAPSA, PTPN2, KMT2D, SEMA4D,
SNX10, DNAJB4, TMOD3, SLCO3A1, LIFR, GSDMD, IFI44, STAT1, ABCC1, DYNLRB1, UNC13C, FNDC3B, SP140L, PPP1R18, PSME1, IL15RA, DEK, TGFA, CDYL2, CASP4, NSUN7, SHISAL1, IL12B, SCAF1, WSB1,
IER5, TMEM165, TMEM123, KDM2A, CSRNP1, HSD11B1, HS3ST3B1, GCA, STK26, RNF24, HERC6, IDO1, EFL1, MOV10, APOBEC3G, SRF, PHF11, HCK, CREG1, CTSL, MOB3C, ZNF267, LLGL1, RRAD, BRCA2,
STRN3, ABTB2, SAV1, ZNFX1, STAMBPL1, MAML2, CASP7, IL36G, RCAN1, CCDC194, TLE5, GNB1, UNC93B1, IRF2, PVR, SMARCA1, TRIP12, MARCHF9, L2HGDH, ADAMTSL4, IGF2BP2, PIM3, JAK2, CCM2L, OR2A25,
ACHE, CCDC9, DNAJA1, DCTN4, RXFP1, AHR, SCARB2, BAZ2A, SRGAP2, ISG15, EXOC3L1, NEXN, SEC14L3, BAK1, SLC11A2, ABI1, LMBR1, FCER1G, LGALS8, ZDHHC5, TMBIM1, RNF114, C17orf58, CTNNA1, LBP,
FOXN2, C1R, IFIT3, THAP3, ABL2, CNDP2, DUSP12, RABGGTA, INSIG2, HIVEP2, SH3GLB1, ZBP1, METTL1, C9orf72, BRD2, MASTL, ZBTB17, ANPEP, IER2, BHLHE22, SPART, BTG3, KIF1B, CPEB4, LRP12,
CFB, SREBF2, RAB2B, CEBPB, SERTAD1, SRGN, MYL12B, PSME2, FGF22, PDHX, AMOTL2, TMEM63A, ETS2, PCNX1, SLC30A4, MGAM2, USP18, STAT3, SPSB1, SAMD9, AKIRIN2, TNFAIP3, TMEM140, RHOU, LMF2,
NIBAN1, SLC39A8, CKAP4, EDN1, MSRB1, APOL1, MED13, NKIRAS2, CLCF1, CMTM6, TOP1, OTUD4, RAPGEF2, SP100, TCIRG1, MBOAT7, CD2BP2, DECR1, ABCD1, GOLGA8K, GPR180, JAG1, CYLD, FSD1L, PML,
MLKL, SRGAP2B, SEMA3C, IFNG, ITPRIP, KCNH8, DNAJC7, NPR2, SOD2, GNG3, CD80, TMEM238, ENTPD5, SLC71A1, BST2, KLF6, SLC1A2, BMAL2, SWT1, CFLAR, ARL5B, RAB8A, ELF4, PILRA, NEO1,
ZFHX4, TMEM35B, NUB1, MIER1, APOBEC3A_B, TRIM33, LIMK2, ZNF200, FFAR3, TM9SF4, JAK3, YAP1, MICB, MAFG, MT3, CD164, SOCS2, NFIL3, OAS1, CGN, HSF5, ARMH3, COQ10B, USP33, RNF144B,
ZMIZ2, CHMP5, ZC3HAV1, ADAR, AGTR1, SLC37A1, HESX1, NOD2, OGFR, CD83, MARCKS, SMAP2, TMOD1, ISOC1, PARP12, LILRB4, TANK, IKBKG, NDP, KIAA0319L, GIMAP8, NADK, IFITM3, PRKCD, DCLK3,
GPBP1, IFITM2, ATF5, RDX, SMURF1, TAPBP, C17orf67, ETV7, PRRT2, FZD5, GLIPR2, GTF2B, KCTD14, PANX1, CHRNA1, UBA6, NECAP2, XAF1, XRN1, RBCK1, ALAS1, MED10, PITX1, C19orf12, HSH2D,
TNFAIP8, POC1B-GALNT4, PNKD, IL4R, ATXN7L3, GAREM1, BAZ1A, DENND5A, PTPRA, EPOP, SLCO4A1, IGFBP6, APOL6, DUSP5, RBP5, SLC7A7, NPLOC4, GPRIN1, DCAF5, ALCAM, IRF9, TGM2, HELB, MPZL1, CASP3,
TBC1D10B, RNF213, USP15, ATP8B2, CCL4, SLC25A37, KIAA1191, HS3ST3A1, ACSL4, GALNT2, TIFA, ENPP4, SETD1B, RELB, COX17, ATXN7L1, TRPA1, STOM, ZNF687, FAM120AOS, MYH7, RHBDF2, C5orf15, DEFB1, TENT4A,
CDC26, CHSY1, PLSCR4, ETV3L, MYD88, GLS2, ADGRE1, MAP1LC3A, NMI, DRAP1, TRIM26, TOP3A, CBR1, IPPK, SEC14L2, NFKB2, CYBC1, SMIM3, NFE2L3, WARS1, BBS12, PLSCR1, SLC27A3, PANK2, CMPK2,
NFKBIA, SPAG1, FUBP1, IFI44L, DYNC1LI1, SQLE, ADORA2A, HLA-C, ATG3, CCR1, IRF7, HOMER2, ST3GAL2, FBXO7, PPP3CC, AKIRIN1, TNPO2, PPM1K, RBMS1, RAB39A, SRGAP2C, SLC71A2, TPM4, GTPBP1, KLF3,
TFG, BTC, MUC1, PDE4B, ADARB1, GRINA, CRLF2, DCP1A, MARVELD2, IL1RN, SFR1, PPP1R15B, MT2A, TFEC, GCNT4, RNF19B, TMSB10, RNASEK, KCNJ2, RET, VCPIP1, TRIM21, SHISA4, SLC24A3, TRIM56,
TRIM38, KIF5B, BCL3, AIDA, FPR2, MYT1, IRF4, NLRC5, LMNB1, RSAD2, CCNA1, IFIT2, MAP3K11, RIGI, ITGAL, GDI1, TENT5A, PSMA5, TSFM, ACTR1A, PXT1, FBRS, MEFV, GBP5, LRRFIP2,
TMEM50A, PMP22, RTCB, RBM34, EPSTI1, NFE2L2, PRICKLE1, TRIP4, DAXX, MYL12A, AGRN, RUNX2, ELL3, STRIP2, TMTC3, HDX, GABBR1, PPP2R2A, B4GALT1, ZC4H2, SIGLEC1, TRAF3IP2, ARID5B, APOL3, MCL1,
COXFA4L3, CACNA1A, IL15, STIMATE, LACTB, RRAGC, TMEM106A, PRSS23, TRPC4AP, ARL8A, PTX3, PFKFB3, CD38, VPS37C, ARHGAP27, PARP10, HLA-A, MAD2L1BP, RTP4, SMCHD1, SPI1, CD44, OGFRL1, TJP1, SAMTOR,
WFDC3, MPDU1, ITGB8, MT1M, PLEKHN1, PI3, KCNK15, NFKBIZ, SERPING1, RC3H2, PEF1, DIP2B, IYD, STAT4, ANKRD22, TMTC1, PARP14, KIAA1958, ARHGAP9, CCDC71L, PLEKHO1, TBC1D9, DYNLL1, VOPP1, ITPR3,
EZR, CALM1, DYNLT1, FBXO6, LRRC15, PPP4R4, CTNNBL1, IFIT5, MYO10, CYBA, AIFM2, SLAMF7, RABAC1, C1S, CD48, TMEM171, GPR161, TLNRD1, BAG1, WDR47, MOB1A, SERPINA1, RAB35, SPHK1, STARD4,
OGDH, FEM1C, CYTH4, LINC02798, B4GALT5, MCOLN2, HPS5, MT1E, PIK3CA, SLC18A1, STAT2, UBALD2, UBE2Z, ARHGEF11, CCL8

Down-regulated or lower (814):
LRP5, SNX30, GPATCH2L, PRKACB, SPRING1, GASK1B, P2RY8, SPNS1, BTBD7, MRO, ANKRD42, UBR5, CNOT7, MGAT4A, APEH, SMKR1, CANX, ZCCHC24, SRSF1, PALD1, PCYOX1, CAMK1D, RPL5, TMEM243, GAPT,
LZTFL1, SPATA7, TNFRSF11A, DEGS2, CMBL, GPAM, PSME4, FAH, TET3, SRSF6, ATF7-NPFF, PIK3C2B, PTPN18, TFCP2L1, TWNK, WDR12, MXD4, SLC40A1, POLE3, HOMER3, LTC4S, RASA3, CTNNBIP1, TGFBR2, PRNP,
PIGN, FAM53B, NEMF, QKI, MACROH2A1, MAF, TMEM37, FAT4, ZNF445, ACVR2A, ERMAP, GLYAT, EIF3L, REEP4, ATP7A, TTC19, TSHZ1, RPL22, MGAT5, PRG2, ZMIZ1, ERCC8, MPEG1, RDH10, RNF130,
MSH2, FGFBP2, PTPN11, BAIAP2, EIF2S3, UBXN11, CDCA7L, RAB33B, ADORA3, KHK, MAP3K3, DDX41, RPL23, ZNF589, LDLRAD4, TSC1, COG8, TLR5, KNOP1, NPM1, IMPDH2, GGA2, VPS26B, WBP1L, RNF166,
EIF2D, C1orf162, CD101, PMFBP1, YLPM1, ABHD15, PARVB, PRKAR2A, GGTLC2, MYC, CLCN3, COPZ1, KAT6B, GSDMA, CATSPER1, ANTXR1, CD244, ZNF106, RPL7, SAP30, SAMD1, DPH5, ZNF420, FBXW8, BRI3BP,
TMEM245, STK32C, RMND5A, SLC22A5, SNRPE, MEX3B, TP53INP1, ZMYND11, BTF3L4, ACACB, CKAP2, PPARA, ZNF260, CD302, DDB1, CHCHD4, JRK, JAML, H2AZ2, RPF2, SLC25A5, COQ2, KLHDC3, IFT172, PREPL,
OSGEPL1, HLA-DMB, SGMS2, LRPPRC, AK1, OTULINL, NT5DC2, JMY, DEPTOR, FFAR4, RCC1, FGD5, BIN1, NHSL2, INSR, CBL, ARHGAP22, HAUS8, CCNI2, RAB3IL1, ABCC5, DYNC2H1, DTX3, ZNF808, DOK3,
FBXO3, POLD2, WLS, SACS, CHCHD6, PDHA1, SYNJ2BP, SLC46A3, GAN, PTGS1, SNX29, EIF4EBP2, ZNF805, CBX5, CDK19, THOC1, KIAA1143, KLHL36, FAM78A, RAI1, HECTD1, HHEX, TMEM273, HERC2, APPL2,
FRMD4A, PNMA6A, ACOT11, ZZEF1, MYO9B, RASSF2, EIF3A, CCNY, REPS2, TOMM20, PRPF8, CMTM7, PPP1CC, SMARCA2, CSF1R, ZBTB44, QPRT, PDK3, USP34, VMA21, PHYHIP, PTPN4, EVI5, BOD1L1, KIAA0232,
RGS2, PAK1IP1, PHB2, FASTKD1, PCMTD2, ERLIN2, COL23A1, SNX5, SLC16A6, AHNAK, CACNA2D4, TBC1D16, DNMT3A, TOP2B, MAML3, SMARCC1, PRKDC, TULP4, RNF168, ERI3, COX11, ACBD6, TBC1D4, ELMOD2, PCM1,
ABHD6, RNF44, CCDC9B, INPP4A, FBXW9, PTER, PYCARD, MTPAP, PADI2, ZBTB37, AGO1, ZBED4, RIN3, ILF3, OSGEP, DUSP7, RAP1A, HR, SOCS4, WDR35, SLC45A4, IFT122, NSD2, PRRC2B, CARNMT1,
CSE1L, BRD3, CEP131, AHCY, NPM3, IRS2, IER5L, FNDC9, CYBRD1, RAB42, CARD9, PABPC4, ZNF503, SETDB2, CELF6, NCAPD3, TIMM21, PTGFRN, CUX1, TK2, BACE1, SYK, MLEC, HOOK3, CNPY3,
DNM3, MCM4, PREX1, SHPRH, USF2, SH3TC1, ANKRD50, SLC6A4, CD36, LYSET, DDX46, CLN6, RANBP2, THYN1, PANK3, PLXDC2, HSD17B8, ATP6V0A1, BOLA2B, MELTF, HSD17B4, DENND11, FARP1, NBAS, IL16,
ATRN, RXRA, TGFBI, TBXAS1, MMD, IRAK1, ST3GAL6, AP1B1, SRRD, IRAG2, ADAMTS10, EXOSC5, RNF125, CREB3L2, CBX7, TMEM170B, ATM, GPATCH11, ABHD2, RUVBL1, NUP35, HGSNAT, PARVG, MTREX, BMF,
WDR91, TPST2, GPNMB, LRATD2, SEPSECS, NDUFV3, AKAP1, NUDT1, CD28, ZYG11B, BNC2, TUFM, TLE3, PCNT, PCDHB16, RALGAPA2, ZSWIM7, CLCN5, ITGB5, PHOSPHO1, SPIRE1, ZFP36L2, CD163L1, CLIP4, MAN1A2,
ATP8A1, UBASH3B, ITFG2, PPM1L, KLF7, SERPINB11, ZBTB14, GAS7, FCHO2, PTMA, ZNF652, GPRIN3, TBCD, NFIA, KCTD20, NAP1L1, DYRK2, SSRP1, CYTH3, SOCS6, MAEA, KLHL24, CBX1, RPS6KA2, STX10,
ABHD14A-ACY1, MAZ, PDZD8, DNAJC10, CALM2, CAMK2G, EPHB3, EEF1G, LAMTOR4, CYP20A1, ZNF146, GLRX5, IKBIP, GATM, BRWD1, VASH1, RNASE6, C1D, HACD2, TNFRSF21, ANKH, FAM168B, UQCRB, WWP1, PGPEP1,
TSPOAP1, TRERF1, GLCCI1, DOCK1, RNMT, ZNF528, CD9, TMEM86A, NIN, SLC2A9, PPIP5K2, ADORA2B, TKT, TXNRD3, SSBP2, KRABD3, CCDC152, COG2, LTA4H, GAS2L3, PITHD1, TGM4, PRR5L, RBM33, PIK3R1,
DMAC1, ITPR1, CMTM4, ZMAT3, SNRPD3, SYNE1, DNPEP, GPD1L, NDUFB10, TMC8, FGD4, UBE4B, SAMM50, SLC9A7, WDR11, LFNG, PMEPA1, MDN1, ZNF395, CTR9, ZNF33A, KCNE3, CIAO1, NDUFAF6, ARL4C,
APBB1IP, SLC26A2, PLCB2, ZHX3, ITGA4, MBTD1, ZBTB11, COTL1, GOLGA3, PELI2, IQCE, F13A1, ZNF331, NUFIP1, ARRDC2, AKAP11, TRAF3IP3, PRPF19, HLTF, ATL2, RGS10, ATG4C, TIMP2, RBL1, SNRNP200,
ZNF704, PKP4, CYB5R5, QARS1, ERCC6, ABITRAM, FLRT1, DAGLB, NCR3LG1, EIF4EBP1, GMPS, SGPL1, FBLN5, DHRS9, GPR34, DYM, PLXNC1, ZDHHC7, PPAN-P2RY11, IMPA2, NARS1, METTL21A, PROC, MAMDC2, PA2G4,
SEC63, ZCCHC14, FUCA1, PFAS, NPL, TACC3, TMPO, DOCK2, ARHGEF9, PTPN22, EPAS1, MTMR12, FBXO16, CERK, GALNT11, ATP6V0D2, ZNF683, PCDHB11, RAB4A, DCAF13, FCRL3, TBC1D10C, LCLAT1, ABCB4, CPSF1,
TMED10, MSI2, PLCB1, DEF6, POMT2, BBS9, VPS13D, LMTK1, RNF141, TBC1D9B, DPEP2, LDB2, FXYD6-FXYD2, SELENOP, MYO9A, ZNF549, PRSS58, ZC3H13, SNCA, KCNH8, GOLIM4, SRPK2, KCTD7, OR2AG2, NUDT3,
MCM7, CREBL2, XPOT, AGL, TBC1D14, MRC2, KCNAB2, TNRC6B, PFKFB2, SGK1, DAB2, TREM2, ATP6AP2, ADAT2, TM6SF1, SIK2, SH3RF1, CELSR2, SERBP1, HTRA1, SLC27A1, NOP58, SNU13, SLC43A1, LZIC,
ARL5A, MAN2A2, RBP1, AKAP9, MTHFD1L, TXLNB, TMEM223, TBC1D22A, TBL1XR1, MAP3K2, BICD2, MIDEAS, MBNL3, ZNF568, RHOBTB1, GAMT, AKAP5, MLYCD, EIF3B, NLRP1, PIK3IP1, EEPD1, ZNF561, SMAD6, INAFM2,
PHF20, ACP5, DTWD1, GNG7, PRPF38B, DGKD, ARHGAP4, LYRM7, SKI, CASTOR1, GAL3ST4, SETD7, SLC36A1, AMPD2, TPCN1, HMGB1, ATRX, FES, MRPS34, EEF1B2, IRF8, HS3ST2, FOXN3, CEBPA, SLC23A1,
EEIG2, RITA1, LINGO3, STARD13, NUCKS1, AP2A2, YPEL3, SNX24, ANKRD36, ZBTB48, SH3BP4, ASRGL1, PTPMT1, HVCN1, BPTF, LRRC8D, RTL10, UBXN7, ARHGAP9, UHRF1, CLOCK, CABLES1, ZFP28, CMPK1, PCBP2,
SH3PXD2A, KBTBD7, ABCD3, DPY19L3, GFM1, ERP27, PECAM1, HDHD5, TTC3, ZNF428, CRYL1, RSRC1, RASGRP4, TFAP4, RPS6, TLR6, ARHGDIB, GALNT1, ALOX5, PLEC, ADISSP, CD22, RPLP0, PTDSS1, FOXRED2,
HELZ, MAPKAP1, HDAC2, MIMS1, KLHDC8B, ABCE1, TANC2, FAXDC2, GPCPD1, PDXDC1, SRGAP2, SMARCAD1, SNAP23, ASAH1, ARB2A, PRRC1, MARVELD1, CYB5R1, SP8, FTL, CASTOR2, TM7SF3, GALC, HDLBP, SLC4A7,
RGS18, PDXK, APMAP, CLN8, CRTAP, LNP1, THADA, GABPA, GLIPR1, NDUFS1, RBP7, PSIP1, TMEM178A, EBNA1BP2, DRC10, GRAMD4, KIAA0513, LGR4, CHST13, REV3L, IPO11, TTYH3, ANOS1, TGFBR1, SKAP2,
TSPAN15, FRMD4B, PPP3CA, PRAM1, XYLT1, MBNL2, GSN, RGS12, LIN7A, CCN3, SMAD5, EIF4B, GAB3, ASB13, WDR17, AIF1, EIF3K, FRAT2, HEATR5B, HERC1, SLC12A2, AKAP6, ABAT, CD180, ZNF248,
CYB5D1, TIPE1, TMIGD3, TRAK1, ARHGAP35, GNPDA1, ABCB9, XPNPEP3, SLC37A2, SLC46A1, PTGR3, TOPORS, WASHC5, TCHP, PHACTR1, MTSS2, SLC7A8, POLR1A, AMY2A, LAPTM5, B4GAT1, TIGAR, HADH, TBC1D5, ANP32B,
RUVBL2, SOWAHD, ANP32A, FBL, SLC45A3, ARL6IP4, SORL1, ALK, CALHM2, SHMT2, TATDN1, PCCA, POLA1, LNPK
